# GATA4 KO MOUSE GSE52317 CREEDSID GENE 356 DOWN

Organism: Mus musculus (genes given as human orthologs)
Source: ChEA3 benchmark signatures
Content: genes that go down after a single transcription factor is knocked out, knocked down or overexpressed (GEO study)

Genes (231):
NT5C3A, MYOCD, NUDT6, ADAMTS7, TEC, MYRFL, LIX1, DUSP18, PDE3A, PRKAB1, CERS6, ADRA1A, RAD1, MSR1, NPAS2, PTTG1, GANC, TRIM13, KCNJ14, CYB5A, RABGAP1L, ELOVL7, ANTXR2, RAD9B, AGTR1,
GABRG3, CISH, RNF122, RASL11B, MIR202, RP1, TNFAIP2, ESCO1, DRC8, KBTBD13, MRPS25, FBXO5, SYK, PCDHB12, PTGDS, INO80C, RIOK3, GRAMD1B, RNF157, RFTN1, KCNV2, OGDHL, CD300LD, MIR216B, COLEC12,
NPL, ARHGEF37, MEOX1, SNORA28, MYH7B, SLC4A4, CTSC, MMP15, DPH6, ASB5, LRRC9, KLK1, ANKRD29, FHOD3, RAPGEF6, TMPRSS13, SLC25A37, PDE1C, PPIL1, STRIP2, MIRLET7G, PTPN3, PRPS2, NRROS, PLEKHH1,
MIR208A, ARPC5, SERPINA9, CCN1, GALT, RRAGB, BCAT2, HCN2, PFKFB2, MIR490, WASHC3, GPD1, PLEKHA7, LCN2, TMTC2, SNORD87, SERPINB10, PHKG1, RRAD, THAP6, SNORD1B, RRAGD, MTTP, IGFALS, CIDEA,
HAUS2, CWC22, CD163, FUCA2, TIRAP, ARHGAP20, GLMN, ART3, PCDHB4, DHRS11, POLE4, PPIL6, PAH, ABCA12, KCNIP2, MS4A4A, CENPF, EGR1, TIPIN, CSF1, TRIM63, APH1A, BCHE, LAMA5, LRRC3B,
HJV, ABHD2, AASDH, LCLAT1, PLK1, LRRC1, GNB3, CENPA, IMPA2, CDH20, SLC37A2, CLCN3, B3GALT2, THEM6, CASP1, PFKFB1, PRSS55, DSC2, GSTP1, CTSF, CD226, FBP2, SUN3, CORO2B, SLC29A2,
MT2A, NAALADL2, LNX1, GSTO2, SNORA44, RETSAT, PHKA2, LARS2, RALGPS2, COQ2, HIGD1A, POLR1E, AGTPBP1, SERPINB8, FGF16, EGF, SLC38A4, KLHDC8A, BBS7, PCDH17, SETDB2, CARNS1, CYP51A1, ECHDC1, INTS14,
SMIM5, EFNB3, CSDC2, USH1C, TLR7, DHRS7C, KGD4, NT5DC3, CXCL9, METAP1D, IL13RA1, DDX60, ITGAM, APOBEC1, GADD45A, MYOM2, ADAMTS3, PAQR9, FREM2, DSG2, SLC22A3, RBFOX1, RNF207, NUDT19, NHSL1,
GRK3, OXSM, COLEC11, TRPC3, LRRC69, TAC1, EMILIN2, SMARCD1, SCIN, SPRYD7, TTC12, PCDHB11, HEMK1, NDRG4, RASL10A, OSBP2, SFXN4, FDFT1, SCD5, PRUNE2, ARC, POP1, ACSS3, RBM48, PCDHB7,
TRMT5, ACSM5, MMP12, MTSS1, RAD51C, VWA8
